# RFX3

Organism: Homo sapiens
Source: Harmonizome dataset CM4AI KOLF21J CRISPRi Gene Perturbation Atlas
Set type: gene perturbation
Association: gene-gene perturbation associations by differential expression of gene A following perturbation of gene B
Measurement: gene expression by RNA-seq

regulatory factor X, 3 (influences HLA class II expression). This gene is a member of the regulatory factor X gene family, which encodes transcription factors that contain a highly-conserved winged helix DNA binding domain. The protein encoded by this gene is structurally related to regulatory factors X1, X2, X4, and X5. It is a transcriptional activator that can bind DNA as a monomer or as a heterodimer with other RFX family members. Multiple transcript variants encoding different isoforms have been described for this gene. [provided by RefSeq, Aug 2013] (NCBI Entrez Gene Database, 5991)

Increased expression (197):
MYO1G, HES3, PDIA2, OR11H4, CD96, CFAP74, CD5, COX4I2, ANGPT4, TBX22, FAM153A, CYP26C1, DNMT3L, ACTL10, IRF5, CCR6, WNT11, AGT, TNFSF15, PAX8, PAX6, BMP3, OXT, CRYGC, GNRHR,
CX3CR1, KCNE4, OR1L8, TDRD6, B3GALT2, ABCG5, CXCL2, ADGRG3, ALPK2, PBOV1, TUBB1, GFAP, C6orf58, C3orf80, ANXA10, TMEM233, CLDN14, H3-5, LBHD2, CFAP157, SPDYE9, DNAAF6, EZHIP, OR52P1, GREP1,
SPAAR, CTXND1, LOC122526780, CIMAP1B, SPMIP3, MAP3K4-AS1, ADAMTSL4-AS2, LY6S-AS1, MGAT4D, OR2T8, FMO2, F8A2, AWAT1, LOC124901449, UTS2, IL1R1, SAMD15, TAS1R1, ZAR1L, GDF6, ASIC5, ABCB11, BEST3, SDR16C5, ZNF705D,
GC, ASB5, KLB, SPMIP9, TSHZ1, OR52N2, TEKT5, IL40, KCNF1, ADAM7, MKRN3, HDAC10, NKX6-2, RGS13, ERICH3, CCDC159, NACA2, OR9Q1, PRND, BATF2, AKNAD1, PAGE2B, PPP1R14D, C8orf89, ZC3H11D,
GOLGA8N, STH, WNT2, OTP, IL27, ERVV-2, ADAP1, EFCC1, MYLK2, DCT, PSG3, SLC38A8, GPR62, GPR61, PLA2G12B, ITGB2, FUT3, SLC51B, MMP12, CHTF8, TRAF3IP3, WFDC13, ZC2HC1B, IRX4, CHRDL2,
DNAH8, KCNK15, NPR3, FOXP3, CLEC14A, GYS2, SPAG8, ACRBP, GPRC5A, RNF17, BTBD16, RTN4RL1, ADPRHL1, EMILIN2, TCF24, NME5, LEF1, SLC9A7, ZNF850, CCDC78, STX1B, ST6GALNAC4, DNASE2, ADAT2, SLC17A9,
PLCG2, PSD4, FAM168A, ZNF367, CNDP1, TNS4, CD8B, ZNF772, VPS52, SAXO4, ECT2, MAPK7, SLC35F4, RNASEL, HIPK4, SULT1C4, PP2D1, TFPT, BAAT, G0S2, CORO1C, ARSK, MIXL1, NEDD4, YY1,
HMGXB3, PRPSAP1, CDH13, BTAF1, TSPYL4, SLC33A2, DOCK1, SKIDA1, UBFD1, HSPBP1, DSN1, DCPS, ZNF571, ZNF585A, STC1, ERI1, KATNAL2, YES1, ZNF710, AHDC1, ZNF622, ANKHD1

Decreased expression (126):
C1orf87 CR1 KCNE5 ANG IL23A CHL1 GLIS1 RAPSN ADGB TTLL2 SMIM31 DPPA3 SP6 NWD2 BTBD19 ALG11 ARGFX UCP3 C8orf48 PSPN HEY1 SPRR2F C4orf50 ARHGAP15 C7orf57
MYOT ZBTB16 PCDHA7 DNAI2 FPR1 KLHL34 FER1L6 ZNF492 OR10A2 TRPM1 ERICH6 CFP NAT2 RAD51AP2 KRT222 MB NPFFR1 ETV3L SLC25A34 TMEM150B KLHDC8A SLC24A5 CSPG4 IER5L NLRP14
CFAP43 STYK1 ZNHIT1 TMEM263 SOX3 ZSCAN21 CAPN3 HMBOX1 PLEKHG4 DRAM2 KCNG3 NCAPG2 ABCC8 CHCHD7 ID1 MSRB2 AURKC REC8 NPRL2 CDH3 CCNB1 FAM171A2 FAAH SECISBP2 CHD3
LDHD GIP MMP23B PCDHA1 GYPE PTPRF BCKDK PTPRO APRT SCML2 DMC1 GLO1 TMEM254 FAS CERT1 MAF RPS6KA3 ZDHHC8 AIFM2 ZC3H7A VWA8 GGNBP2 OLFM3 ZNF724 TBC1D9
CFAP91 ENKUR TMEM231 PPP1R42 MUSK NPIPA6 DPM2 CSNK2B LANCL1 H1-1 H2BC18 DCAF10 LHFPL2 CHD8 FOXO3 BTG2 ARHGAP44 C17orf67 BCORL1 KDM1B RHBDF1 MRPL44 SEMA6C FGFR1OP2 ITGB5
SLC25A35
